Set: Establishment Htert Immortalized Cardiosphere GSE159640 1
Species: Mus musculus
Database: Enrichr library RNAseq Automatic GEO Signatures Mouse
Study: GSE159640
Set type: genes differentially expressed between conditions of a GEO RNA-seq study

Up-regulated or higher (250):
Abca2, Adm, Aebp1, Agrn, Agtr1a, Akr1c14, Aldh1a1, Amotl2, Angptl7, Aplp1, Arvcf, Bnc1, Atp1b1, Atp6ap1, Atp6v0a1, B2m, Bcar3, Bhlhe40, Bmp4, Bsg, Bst2, C1qtnf5, C1s1, C2, C3,
C4b, Ca9, Cadm4, Ccbe1, Ccn2, Cd34, Cdh11, Cdh13, Cdo1, Cds2, Cfh, Chac1, Clic5, Cltb, Cntn2, Col14a1, Col4a1, Col4a2, Col4a4, Col8a1, Cpe, Cpeb1, Cpq, Crb2, Crct1,
Crebl2, Creg1, Cst3, Ctsd, Ctsf, Ctsl, Cyp27a1, Cys1, Cystm1, Dcbld2, Dcn, Ddit3, Depp1, Dmrt2, Dnajc1, Dock5, Eef1a2, Ehd3, Ehd4, Eln, Endod1, Enpp5, Epas1, Ero1a, Ezr,
F11r, Fads6, Fam110c, Fam180a, Fbln5, Fbln7, Fgl2, Fhdc1, Fhl1, Fmo2, Fmod, Foxo6, Fuca2, Fzd4, Gas6, Gask1b, Gdf6, Gja1, GM10040, GM9864, Got1, Gpc3, Gpm6a, Grk5, Gsta3,
H1f2, H2-D1, H2-K1, H2-Q4, H2-T23, Hcn2, Hexa, Hmox1, Hpse, Hspb8, Htra1, Id1, Igf2, Igfbp2, Igfbp4, Igfbp7, Iqsec1, Irf5, Itga7, Itgb5, Kcnab1, Kcne4, Klhdc8a, Klhl30, Krt7,
Lamb2, Lif, Lmcd1, Loxl2, Lpl, Lratd2, Lrrn4, Lrrfip1, Lrrn4cl, Ltbp2, Lum, Man1a, Man2b1, Man2b2, Map3k5, Megf9, Mgat3, Mims2, Mrc2, Msln, Mylk, Myo1d, Myo5b, Naglu, Ndrg1,
Neu1, Nherf1, Noct, Nopchap1, Npr3, Nrg1, Nrp2, Nt5e, Nuak2, Nupr1, Ogn, Ostm1, Pappa, Parm1, Pcsk6, Pdlim1, Pdlim3, Pkia, Plce1, Plekhb2, Plod2, Pltp, Plxdc2, Plxna4, Pmaip1,
Pmepa1, Podn, Podxl, Ppfibp2, Prelp, Mbp, Prkab2, Pkd1, Prnp, Prss12, Prss23, Ptprj, Ptprq, Pmp22, Tns1, Rab3gap1, Rasl11b, Rcan2, Rhpn2, Rnf130, Rnf213, Rspo1, Rusc2, Sat1, Scara5,
Scg2, Selp, Sema3c, Septin4, Serinc3, Sgsh, Slc16a1, Slc22a5, Slc38a6, Slc3a2, Slc48a1, Slc66a3, Smad6, Smad7, Smoc2, Smpd1, Smpd3, Smtnl2, Sod3, Sp100, Sparc, Spint2, Sprr2a2, Srd5a2, Stat1,
Stim1, Stk26, Sulf1, Susd2, Syngr1, Tgoln1, Thbd, Timp3, Tmbim1, Tmem108, Tmem151a, Tmem98, Tmt1a, Tnnt2, Tor3a, Trf, Trib3, Trp53inp2, Ucp2, Upk1b, Upk3b, Vat1l, Wfdc17, Wnt9a, Ypel2

Down-regulated or lower (250):
4930486L24Rik, Acad9, Acot1, Acta2, Adam23, Adamts4, Adgra2, Ahsg, Amer1, Ank3, Anln, Anp32b, Anxa6, Aox3, Apobec3, Arhgap11a, Aspm, Aurka, Aurkb, Baiap2, Bcat1, Birc5, Bmper, Bub1b, Bzw2,
Ccdc102a, Ccl2, Ccna2, Ccnb1, Ccnb2, Ccnf, Cct5, Cd24a, Cd276, Cd44, Cdc20, Cdc25b, Cdca3, Cdca7, Cdca8, Cdk1, Cdt1, Cenpa, Cenpe, Ch25h, Chaf1a, Chl1, Chst1, Ckap2l, Clca3a1,
Clmp, Clu, Crlf1, Ctxn1, Cul7, Cxcl12, Cxcl5, Cyp7b1, Dact1, Dapk1, Dclk1, Dlgap5, Dnm1, Dnmt1, Draxin, Dusp4, Efnb2, Eif4b, Elfn1, Emb, Emilin2, Emp1, Enc1, Eno3, Epb41l3,
Errfi1, Espl1, Fam111a, Fam131b, Fam43a, Fblim1, Fgf23, Fgf7, Fhl3, Filip1l, Fkbp5, Fmnl3, Fmr1, Fn1, Fosl1, Foxm1, Fscn1, Galnt17, Galnt18, Gdpd2, Gfpt2, Glipr2, Gm8113, Gpr153, Grem1,
H1f10, Has2, Hipk2, Hjurp, Hmga1, Hmga2, Hmgb2, Hmgn2, Hmmr, Hnrnpa1, Hnrnpm, Igf2bp2, Il1r1, Ilf3, Impdh2, Incenp, Inf2, Ints7, Itih4, Kars1, Kcnh2, Kif20a, Kif22, Kif23, Kif2c,
Kif4, Kifc1, Knstrn, Lama4, Lamb1, Lig1, Lmnb1, Ltbp1, Marcksl1, Mccc1, Mcm2, Mcm3, Mcm4, Mcm5, Mcm6, Mcm7, Mex3a, Mfap2, Mgp, Mki67, Mme, Ms4a4d, Mt2, Mthfd1l, Mustn1,
Myl9, Nap1l1, Ncapd2, Ncaph, Ncs1, Nek2, Nfil3, Nid1, Nkd2, Myc, Notch3, Npy4r, Nrn1, Nsg1, Nt5dc2, Nuf2, Nxn, Olfml3, P4ha3, Pabpc1, Pamr1, Pcbp2, Pclaf, Pcolce, Pcolce2,
Pde1a, Pdzrn3, Phldb2, Pik3r5, Pim1, Pimreg, Plec, Plk1, Plpp3, Prc1, Prkar1b, Prkar2b, Pros1, Prr11, Prrx1, Prrx2, Psat1, Ptger4, Ptpn5, Ptprn, Racgap1, Rasl11a, Rcc2, Rcl1, Rhou,
Rnf150, Robo1, Rtn2, S1pr3, Saa3, Scara3, Scarb1, Sdc3, Selenoh, Serpina3g, Sfrp1, Sgk1, Spp1, Sh3pxd2b, Sipa1l2, Slc16a2, Slc29a1, Slc39a14, Socs2, Socs3, Stc1, Steap1, Stmn1, Suv39h1, Tacc3,
Tcf3, Tcof1, Tead2, Tenm3, Tgfb1i1, Tgfbi, Thbs1, Thbs3, Tmpo, Top2a, Tpbg, Tpx2, Trib2, Ttyh3, Tubb2b, Tubb3, Tubb5, Tyms, Ube2c, Ugdh, Uhrf1, Vcam1, Vcan, Ybx3, Zfp503
